Organism: Homo sapiens
Source: Enrichr library LINCS L1000 Chem Pert
Set type: genes differentially expressed after treatment with a drug or compound
Resource: https://clue.io/

Up-regulated or higher (221):
RBM42, ZNF787, TM9SF1, ZNF783, MRPL24, IPO7, PVR, CFAP68, ICAM2, MTMR4, LIMCH1, KRT19P2, DGKE, MARS1, LYST, ZNF83, ITGA10, KERA, PPFIBP2, CALU, MAP3K3, PSG3, WFDC8, NPAS1, ETF1,
ITPK1, ITGB4, MAB21L1, NR4A2, MAPRE3, ZNF821, KCNA2, ZNHIT1, OTOF, DTNA, ZBTB24, PRDM5, AGER, ATP2A3, CCND2, TNFAIP8, IL12A, NBR1, OGT, TLE4, CD44, ULK2, ARHGAP22, APOE, AFF1,
NEU2, TCF12, KCNQ1, RENBP, ZNHIT3, POU3F2, NRXN3, CAPG, MTOR, IFT81, NPAS2, MIS18A, MT1G, ALMS1, DNASE1L2, TGM5, KRT16, COCH, CPD, ENDOU, GABRA6, TAF6, LILRA2, ZPBP, ZSCAN12,
POLR1HASP, DCSTAMP, PRR14, ZSCAN16, KDM4A, RPAIN, KHDRBS2, LOX, ZZEF1, QPCT, IDUA, SEPTIN6, HAB1, RETSAT, BNIP3, APOA1, DIMT1, SYTL2, COPZ1, TLL2, GUF1, PSG1, TFCP2, NR2E3, ZNF79,
NCR3, NR0B1, C3orf18, ZWILCH, PMS2P3, TAPBPL, WASHC3, HAVCR1, RBMS1, HUS1, TMPRSS3, MAP2K2, IGKC, ZYX, PTMA, LGR4, SULT1E1, ARHGAP19, UBAP2L, ZNF492, FAM234B, NTRK2, ITGBL1, DDB1, ATP5F1D,
DCAF11, NPM3, ZNRF4, ZRSR2, SEC63, TPI1, IGFALS, IBTK, ASCL1, ACAD8, PGGT1B, NHLRC2, DYRK2, LOC145678, TFEB, LOC100508797, ITGA2B, LMX1B, TBC1D1, HUNK, NPM1, DIPK2B, TSPAN6, ITCH, PTPRC,
ZWINT, CLIP1, ZNHIT6, RGS9, CPOX, PPAN, KCNA10, OR10J1, PLCE1, TOX4, TANK, TCF3, PRR16, TDRD3, PPIA, ITGA8, RRAGA, MPP3, ZNF839, PIH1D1, LIG3, TMEM62, PRPF18, TGM2, NR2F6,
NAP1L1, PATJ, SYNRG, KCND3, GAL, TG, IMPG1, NRXN2, NUPR1, ITGB5, ZNF84, EN1, GJD2, PRDM9, YRDC, TCP10L3, LMO4, AHCYL2, HIC2, LDLRAP1, GPALPP1, PAX4, NPHS1, ZP2, IDS,
HSPG2, LTBR, TXNRD1, MEIS3P1, NOX4, MLNR, FERMT2, PUS7L, OPRM1, IGHM, KLHL26, CROCCP3, KIF22, ZNHIT2, ZNF93, BCL7C, RAB3GAP1, PTPRJ, PWP1, RTN3, GFAP

Down-regulated or lower (235):
AAK1, ABCC3, ABCG1, ACAT1, ACAT2, ACO1, ACTB, ACTN4, ADAMTS2, ADCY10, ADCY2, ADGRE3, ADM, AGBL2, AGK, AICDA, AKR1C1, ALAD, ALDH9A1, ALMS1, ALOX15B, AMBRA1, AMELX, AMPD3, ANKRD36BP2,
AP3S2, APOC2, APOC4, ARFIP2, ARHGAP25, ARHGAP28, ARID4B, ARIH2, ARL3, ARNT2, ARPP19, ARSL, ASB1, ASGR1, ASGR2, ATP2C1, ATP6V1D, ATP8B4, ATPAF2, ATXN7L1, BABAM2, BACE2, BBLN, BCAT2, BECN1,
BID, BLNK, BLOC1S1, BRCA2, BRD4, C1orf159, C2CD2, C9ORF38, CA12, CA14, CALM1, CAMK2B, CAND1, CAPN1, CARD10, CCDC144A, CCHCR1, CCL18, CCNK, CCR10, CCT8L2, CD28, CD86, CDC14A, CDHR1,
CDK14, CEACAM5, CELSR1, CENPC, CENPE, CHD7, CHI3L2, CHIC2, CIAO3, CISD1, CNOT4, COASY, COL1A1, COL4A6, COL5A1, COL8A1, CPNE6, CROCC, CRYZ, CSH1, CTNND1, CTSH, CUX2, CYB5B, CYLD,
CYP17A1, CYP1A1, CYP4B1, CYP4F11, CYTL1, DBH, DCHS1, DCP1A, DCTN3, DDOST, DDR1, DDX28, DEGS1, DENR, DEPDC5, DGKZ, DHRS2, DHRS7B, DHX34, DMAC2L, DNAH3, DNAJB6, DRAP1, DSG2, DTNB,
DYNLL1, EGR1, EGR4, EIF2AK1, EIF4A1, ELF5, EML3, ENGASE, EPO, ESPL1, ESRRA, FAM163A, FAM193A, FAM222B, FBXO11, FBXW4P1, FBXW7, FDPS, FGF18, FGFR2, FKBP15, FKBP4, FLOT1, FMO2, FN1,
FNDC4, FOXO1, FUBP1, GABRG2, GALE, GAP43, GAPDH, GAPDHS, GAST, GET1, GIP, GNG11, GNPDA1, GPRC5B, GRAMD1C, GRN, GTSE1, GUCY1A2, GUK1, GYPA, HAMP, HAND2, HEBP1, HESX1, HFE,
HHEX, HLF, HLTF, IL1B, INSIG1, IQGAP1, KIFBP, LAGE3, LINC01558, LYRM1, MELK, MISP, MUC1, NELFB, NGRN, NOSIP, NR1H2, NUP62, NUP93, PHKG2, PIP4K2B, PLS1, PPIG, PPP1R17, PRDX6,
PRR7, PSME2, PTK2B, PVRIG, RAB11B, RASA1, RECK, RFX5, RITA1, RPS6KA1, SATB1, SCARB1, SCP2, SDHB, SIRAL2, SKIC2, SORBS3, SOX11, SQOR, STAT5B, STK25, TMEM109, TOR4A, TP53BP1, TSEN2,
TSPAN3, TWF2, TXNL4B, UBE2J1, UBE3C, VPS28, XPNPEP3, YJU2, ZC2HC1C, ZMIZ1

Gene list: CPC006 HA1E 24H-BRD-K49371609-0.09
